Organism: Homo sapiens
Source: Harmonizome dataset Tahoe Therapeutics Tahoe 100M Perturbation Atlas
Set type: drug perturbation
Association: gene-drug perturbation associations by differential expression of gene following drug perturbation
Measurement: gene expression by RNA-seq

Increased expression (100):
KCNMA1, TRIO, NAV1, PITPNC1, UACA, RPS6, MYO10, HMGA2, HSP90AA1, AKAP12, RFX8, TPT1, SPOCK1, NALF1, RPL35A, WWOX, SIPA1L1, DTNA, AFF3, RPLP1, RPL23, DIAPH2, PLOD2, IMMP2L, RPS8,
ARHGAP22, ZSWIM6, EFNA5, EXT1, MPRIP, PTPRM, KIAA1549L, RAD51B, INTS6, PFKFB4, ITGA3, COL6A3, FRMD4A, EGFR, AGAP1, SYNE2, MTSS1, CALM1, MAP4K4, MAML3, LRMDA, RRM2, PRSS23, RPS19, PTK2,
RPL12, ATXN1, FOSB, ZBTB38, VEGFA, NAALADL2, PPARD, ANKRD11, GFPT2, IQCJ-SCHIP1, MT1E, SIPA1L3, PRKCA, RPL37A, CLMP, MAP1B, DIAPH3, RPL37, FBXL7, PODXL, LHFPL2, TANC2, GPC5, RPS20, ATP2B4,
ABTB3, ITPR2, RHBDF2, BICD1, RPS2, MSN, RPL11, SH3RF3, RPL9, LRFN5, SQSTM1, RPL34, RPL26, AHRR, CEP112, RPLP0, SLC4A7, SLCO4A1, PRH1, RPL31, ANTXR1, CFAP20DC, CEP128, RPS27, HNRNPA2B1

Decreased expression (100):
GAPDH, FN1, SERPINE1, VIM, UBC, ENO1, PABPC1, P4HA1, HSP90B1, HSPA5, PTMA, IGF2, SPARC, CANX, LOX, CALU, AHNAK, P4HB, NGLY1, TENM2, HSP90AB1, PKM, HDLBP, ANKRD28, CD44,
TMSB10, RPS27A, PGK1, NDRG1, ELL2, LDHA, CCND1, CD109, PDIA4, GOLGA4, KLF7, BCAT1, GLG1, PDIA6, CDCP1, SPAG9, RTN4, COL1A1, ZMYND8, LOC112694756, PDE10A, FLNB, SETD5, POLR2A, NAMPT,
ITGA2, ARL6IP1, MYL12A, TXNIP, TOP2A, OGA, JUN, NF1, EGR1, THBS1, PCBP2, RNMT, TGFBI, IL1B, ITGB1, FNDC3B, ASPH, NPM1, WDR45B, HUWE1, TNNC1, ADARB1, PDIA3, TM4SF1, SLC6A6,
UBR5, WASF2, LCORL, INHBA, NECTIN2, NIPBL, KDM3A, CXCL8, SBF2, BIRC6, USP34, TUBB6, UBR4, CALR, PJA2, EIF1, RB1CC1, FLNA, ANTXR2, AFF4, PCBP3, RRBP1, IGFBP4, RICTOR, ZFAND3

Gene list: Gallic acid (hydrate)_HOP62
Gallic acid (hydrate) perturbation in HOP62 cell line (Tahoe Therapeutics)
